Gene set: A549 RUCAPARIB 100NM 72H
Species: Homo sapiens
Database: Enrichr library Sciplex Drug Perturbation Signatures 2025
Set type: genes differentially expressed after treatment with a drug or compound
Resource: https://jaspar.elixir.no/

Up-regulated or higher (500):
ELL2, NT5C2, SETBP1, KMT2C, LGALS3BP, DUSP5, PCNX2, PI4KA, DNAH14, BAZ2B, CYB5D2, TNRC6B, KIAA0319, MRTFA, NPEPPS, TMTC2, SLC2A3, GPHN, PRKRA, GMDS, EIF2AK2, THSD7A, MAML3, ATXN3, MYH9,
ADD3, SLC30A5, RAPGEF2, TNFRSF10B, KLF7, LRRC23, MDM2, CNTNAP3, BICC1, HPCAL1, AFF4, CSGALNACT1, SLC38A6, MUC5B, ZNF148, SOCS6, TSR1, FAF1, FOXK1, MTA3, ATE1, SCO1, PRTG, RALGAPA1, NR4A3,
TRIO, CEBPZ, YWHAZ, PAPPA, KIF13A, MNT, LPIN2, ITFG2, UNC13B, PDE1C, ZMYM4, STAT5B, TMEM41B, RPS6, PMEPA1, NRG1, CEP85L, MCU, CHD9, LMCD1, TGFBR2, AGO3, LHFPL2, TMC7, FAM107B,
GRAMD1A, EIF3H, TGFBI, NBEAL1, AGFG1, SMYD3, NTRK3, WDR72, ARIH1, ETF1, ZC3H8, HBP1, TOM1L2, KDM4C, TRAM1, RBM6, SMAD2, LITAF, MAP4K3, NR2C1, GRID1, EXT1, RGS17, ARSD, INTS6,
GALNT10, HIP1, EP400, MYO9A, DSCAML1, CSRP1, RB1CC1, SESTD1, VCL, SVIL, VCAN, HKDC1, AGO2, IQCN, FGB, IGF2BP2, LRP1B, TASP1, TUT7, IRS2, ITGA3, FAM219A, MGRN1, KATNIP, WWP1,
TM4SF20, FGG, PARD3B, HMGCS1, RPRD1A, MORF4L1, SLC25A3, ARF4, ANXA13, PIGU, KDM4B, RBBP8, SMOC1, SHLD1, TPM1, TOR1A, RORA, DAPK2, TTC39B, MEF2A, KHDRBS1, SHANK2, SERINC1, RBM39, PIK3CB,
DNMT3A, ANK3, PLAUR, TSPAN14, ZBTB38, DGKD, SLC38A1, SH3PXD2A, TANC2, DENND5A, RAB1A, PHF8, SYNJ2, COL4A5, GDNF, ATG10, MORF4L2, APTX, ASXL1, MYO1D, LTBP1, ZFAND5, FN1, FMNL2, DENND5B,
PLCB1, RAB27B, POLR2J3, MIDEAS, RNF19A, ERRFI1, IGSF1, SLC10A7, WSB1, WWC2, DNAJC22, BTF3L4, DAPK1, XPNPEP3, SYNE2, NEDD9, WASF2, CFH, PDIA3, TPM3, DNAAF9, ATG13, HACD1, PAIP2, LINGO2,
LPGAT1, USP53, MZF1, TBCK, PACS1, ARHGEF28, METTL8, TC2N, ESYT2, IQGAP2, MKLN1, DNM1L, BBX, PLS1, SCN9A, CPEB4, COL4A4, SPATS2, RSRC1, SIL1, MIPOL1, MTR, TRA2B, INVS, OPHN1,
MSI2, FAM177A1, LOC102724023, SNX29, CYP24A1, ARHGAP32, SLC35F5, KLF3, RDH10, LMBR1, ARHGAP26, EXOC6, UBASH3B, ARL15, RNF115, IGF1R, CPA6, RSRC2, THSD4, TPM4, RBMS2, NBEA, CSNK1G3, TMEM156, RPS8,
BMPR2, FNDC3B, TXNRD1, NF1, DNPEP, ADIPOR2, EVA1C, MON2, FBXW7, HEXA, NR4A2, PHKB, ITCH, KLHL5, CERS6, CRLS1, BABAM2, USP34, ZNF280D, ST6GAL2, TMOD3, UNC13A, C5, CA12, FOCAD,
SYT17, MAGI2, FARS2, WDR73, MICU2, TRAPPC9, C1D, TNFRSF21, MMD, GRN, FBXW8, CDR2L, SH2B1, NFAT5, SLC44A1, TRAF5, NFE2L2, CCDC92, SANBR, NCOA7, RPL13A, DCDC1, EHMT1, PHF12, SOX4,
STAT3, DUSP16, KCNT2, SLC4A7, AHNAK, FOSL1, CYB5B, PCDH9, RPL18, LARGE1, S100PBP, UGGT2, PRKD1, RFX2, RAB3B, RICTOR, JUN, ABCC3, HNF4G, LRMDA, ORAI2, DSTN, FSTL4, FER, C1RL,
P4HA1, TERF2, CNKSR3, ALDH3A2, RPRD2, DNAJC3, CNTNAP3B, WWC3, PRPSAP1, ADAM17, PDE4B, CNOT6, SFTPA2, NR1D2, EML4, DENND4A, RPS16, STX5, LDLRAD4, CDHR3, PPFIBP1, MAPKAPK2, AREG, FNDC3A, VPS54,
TM4SF1, RPS6KA3, KDM6A, FCGBP, PCED1B, TET2, FBXL20, BBS9, SLC30A7, SLC22A3, KLHDC4, RALGPS2, PRAG1, DNAH5, OSBPL9, SEC31A, UBE2H, PAPSS2, ZMAT4, RPS9, BCL2L1, SLIT3, FLOT1, IL18, PON2,
ACAD10, MAP2K6, PPARA, RIN2, FUBP1, PDXK, BTRC, GNB5, MAVS, GPCPD1, CTDSPL, LRRK1, TFPI, MUC5AC, FOSL2, GPRC5A, ATP6V1H, PBX1, GDF15, RAB11FIP1, FGA, SRPK2, FBXL4, SLPI, BCAS1,
RIOK3, MACROD2, BNIP3L, SHC1, PTGR1, NUP98, RFX3, GLS2, PTPRK, BCAS3, PDE7B, RPS29, CSTPP1, DOCK9, KIFC3, SRSF11, ANXA11, RHOQ, SOS2, TMC5, PGM2L1, CACNA1D, USP8, RNF217, BMPR1B,
ETV6, HOMER2, RRBP1, ARMH3, AKAP12, SYAP1, BIRC6, PSORS1C1, PHF21A, TP63, TJP1, PHLPP1, AKT3, EPS8, TBC1D8, MAML2, EZR, HSPA9, CP, CEMIP2, RPS19, UTRN, MAP3K7, USP36, APP,
FAM13A, PDE10A, TTC28, P3H2, GSR, ETNK1, EMSY, NOSTRIN, PRKCSH, SKP1, CHPT1, NEB, BTBD1, ITGB1BP1, TGOLN2, ZNF704, WDR26, GBE1, NR4A1, CD151, TRMT2B, NOL10, SNAP25, DST, EHBP1,
SETD7, SLC25A43, SBF2, DNM2, CHKA, URB1, LCLAT1, SLC23A1, LRBA, YAF2, MTUS1, RPS23, ZNF33A, MAP2K4, PLSCR4, RHPN2, ZSWIM7, YWHAQ, ENSA, NCEH1, ZNF331, FCHSD2, TBC1D16, RALGAPA2, RHOBTB1

Down-regulated or lower (500):
AAK1 AARS1 ABCC1 ABCC2 ABTB2 ABTB3 ACACA ACBD6 ACTN4 ADAM10 ADCY9 AKAP1 AKR1B1 AKR1B10 AKR1C1 AKR1C2 AKR1C3 ALDH1A1 ALDH3A1 ANO5 ANO6 ANXA1 ANXA4 ANXA7 ARHGAP12
ARHGAP21 ARHGAP35 ARHGEF2 ARID4B ARIH2 ASH1L ASPM ATAD2 ATAD5 ATN1 ATP2A2 ATP6V0B ATP8B1 ATXN7L1 B4GALT5 BAZ1B BICDL1 BLTP2 BLVRB BOD1L1 BORCS5 BPTF BRCA1 BRI3BP BRIP1
BSG CALD1 CALR CAPNS1 CAPRIN1 CASK CCDC47 CCSER2 CCT5 CD63 CDC42SE2 CDK12 CDK13 CDS2 CEACAM6 CELF1 CENPE CENPF CENPP CEP55 CEP78 CGGBP1 CHD7 CLASP1 CLIP1
CLIP4 CLPTM1 CLSTN1 CLTC CMIP CNOT1 CNOT10 COASY COG7 CORIN COX4I1 COX6B1 CPLX2 CRIM1 CRK CRTAP CRTC3 CSE1L CSNK2A2 CTBP2 CTNNA1 CTSD CUEDC1 CUL1 CYFIP1
DAG1 DBF4B DCAKD DCBLD2 DDRGK1 DHDDS DHX57 DIAPH3 DIS3L2 DLGAP3 DMXL2 DOCK10 DPYD DSN1 DTL DYNC1H1 ECPAS ECT2 EEIG1 EFNA5 EFTUD2 EIF2AK1 EIF4G1 EIF5AL1 EIF5B
ELMOD3 ELP2 EMC10 EMC3 ENO1 EPB41L1 EPHA6 EPHX1 EPN1 ERBIN ERC1 ERGIC3 EVL EXOC4 EXOC6B EXOSC1 FADS2 FAM222B FANCA FANCI FAT1 FBL FBXO17 FGD6 FLNA
FLNB FNBP4 FOXK2 FTH1 FTL GANAB GAPDH GART GATAD2B GCLC GFM1 GIGYF2 GLYR1 GNAQ GOLM1 GPATCH8 GPR135 GPX2 GRB2 GSPT1 GSTP1 GTF2E2 GTF3C1 GTF3C2 H3-3B
HADHA HADHB HDAC8 HECTD1 HJURP HMGB1 HMMR HNRNPU HNRNPUL1 HSP90AA1 HSP90AB1 HSP90B1 HSPA5 HSPD1 IFT140 IGF2BP3 IMMP2L INTS1 IPO9 IQCB1 IQGAP1 IREB2 JAG1 JMJD1C JPT1
KANK1 KANSL1 KCMF1 KDELR1 KDM3B KIF14 KIF18A KIF20B KIF21A KIF3B KMT2A KMT2E KNL1 KNTC1 KPNB1 KRT18 KRT7 KRT8 KRT81 KTN1 LDHB LDLR LMAN2 LMNA LNPEP
LRCH3 LRIF1 LRP8 LRPPRC LRRC59 LTBR MAP3K1 MAP3K21 MAP7 MCM4 MCM8 MED13L MGAT5 MGST1 MKI67 MLEC MMS22L MORC4 MPG MPHOSPH9 MPZL1 MRPS18B MRPS34 MRRF MTREX
MUSK MYO1E MYOF NASP NCOA1 NCOA3 NCOA6 NDC1 NDUFB9 NDUFS6 NEK1 NHP2 NHS NME7 NOP58 NR6A1 NRCAM NRF1 NSD2 NSMCE2 NSRP1 NUCKS1 NUDC NUP155 NUP62
NUP88 OSBPL10 P4HB PAK4 PCDHB16 PCYOX1 PDE4D PDIA6 PFN1 PHGDH PHTF2 PILRB PIN4 PKM PKP4 PLAAT3 PLCB4 PLCH1 PLEC PLEKHA6 PLEKHA7 PNPT1 POLA1 POLE2 POLG2
POLK POLR2L POM121 POTEF POU2F1 PPM1G PPP1CA PPP1R9A PPP2R5E PPP3CA PRC1 PRDX1 PRDX4 PRIM2 PRKDC PRMT3 PROC PROCR PRPF40B PRR11 PRSS23 PSAT1 PSMA7 PSMD1 PSMD8
PSME4 PTGES2 PTP4A2 PTPN11 PTPRA PTPRJ PTPRM PUS7 PYGB QKI QSER1 R3HDM1 RAB10 RAB3GAP1 RABGAP1L RAD51B RARS1 RASAL2 RBL1 RBM15 RBM25 RBM33 RBM47 RBMX RBPMS
RDX REEP5 REV3L RHOA RNASE1 RNF145 RNF34 RNF43 RNFT2 ROCK1 RPL14 RPL19 RPL35 RPL38 RPL8 RPLP1 RPN1 RPS11 RPS15 RPS2 RSL1D1 RTF1 RTN4 RUSC2 RUVBL1
S100A10 S100A4 SAE1 SCAF11 SCAF8 SCD SDC1 SEC11A SEPTIN6 SEPTIN7 SEPTIN9 SET SF3B3 SFT2D2 SFXN5 SGCD SH2D4A SH3D19 SH3KBP1 SHLD2 SIK3 SLC17A5 SLC1A5 SLC25A12 SLC25A21
SLC2A6 SLC38A7 SLC3A2 SLC4A2 SLC4A4 SLC7A11 SLC7A5 SLTM SMARCA4 SMC5 SMG1 SMG6 SMIM44 SNRPB SNRPD2 SNX27 SON SPTBN1 SQSTM1 SRBD1 SRSF10 SSRP1 ST3GAL3 STAU1 STIP1
STRN3 SUPT16H SYNGR2 TACC2 TAF1 TAF15 TAGLN2 TBCD TCF12 TENT4B TET3 TFAP2A TFCP2 TKT TMBIM6 TMPO TMSB10 TNFRSF1A TNKS TNRC18 TOM1L1 TOMM70 TOP2A TP53BP1 TRAK1
TRAP1 TRIM37 TRIP12 TRPM7 TSC2 TUBA1B TUBB TUT4 TXN2 TXNDC12 U2SURP UBA2 UBB UBC UBE2E2 UBE2I UBE2K UBE2M UBE2R2 UBE2Z UBL4A UBTF UGDH USP9X UTP20
VASP VCP VDAC1 VDAC2 VMP1 VPS72 WAC WDR20 WDR27 WDR59 WDR62 WWOX WWTR1 XPO1 XRN2 YARS1 YY1 ZC3HAV1 ZCCHC7 ZFR ZMYM2 ZMYND8 ZNF346 ZNF507 ZNF652
